Gene set: Cytotoxic Lymphocytes Pathogenesis Sjögren GSE157278 1
Species: Homo sapiens
Database: Enrichr library RNAseq Automatic GEO Signatures Human
Study: GSE157278
Set type: genes differentially expressed between conditions of a GEO RNA-seq study

Up-regulated or higher (250):
ZDBF2, HSP90AA1, ZNF367, ZFAND2A, JMY, USP36, LMO7, ARC, PMEL, UAP1, SEC14L2, PLXNA3, GADD45G, TSPYL2, NKX3-1, RABGGTB, DLX2, PRKCA, PPP1R2, ZNF596, PPIF, NRBF2P5, ZFP36L1, ZNF490, NAF1,
RP11-640M9.4, PTP4A1, FAM153CP, DNAJA4, SLC16A10, AC131263.1, MPZL3, SQSTM1, OXT, SLC19A2, MAT2A, TAF4B, KCNH4, JSRP1, OSER1, HIBCH, FAAH2, NEK1, RASD1, CHORDC1, SNAI1, COXFA4L3, GPR35, TSPYL4, PRKCE,
VEGFA, ADCY9, SRSF11, PHLDB3, ARRDC2, ENC1, RBM38, C10orf55, SKIL, NGRN, ZBTB5, CCDC121, CNOT6L, CCNT1, OXNAD1, SLC9A3, TSC22D2, H2BC18, SLC44A4, DUSP8, TNFSF14, INTS6L, RNF103, DYNLT2, YPEL5,
RP5-1187M17.10, SERPINE1, EIF5, SIAH1, CDKN2AIP, H2AC25, MBNL2, PHLDA2, ALOXE3, FILIP1L, DNTTIP2, CLN8, IRF2BPL, KLF5, ISG20L2, COL6A1, PRMT9, AC012513.4, RBFOX3, PHYH, RP11-231C14.4, BRD2, HSPA4, ERRFI1, HSPA6,
ARL4D, AZIN1, HSPA2, H2BC20P, MARCHF3, ULBP2, GPRASP1, DEDD2, WDR47, CCNE1, ANKRD37, CHRNA5, HES1, CHMP1B, AP000304.12, RANBP2, TNFSF9, COL1A1, PROX1, DXO, RSRP1, RP11-747H7.1, DUSP4, IFNG, QRSL1P3,
RGS16, FBXO47, NAALAD2, TTC24, DUSP1, ASXL1, ABHD17B, ID3, GZF1, D2HGDH, COL18A1, HSPH1, SFPQ, DUSP2, RP11-631M6.2, CIART, SERPINH1, PLAU, RP11-302M6.4, SEMA6B, SOCS1, MYLIP, FGF9, CBX3P4, TRAF2,
WHRN, DNAJB4, DCLRE1B, GCC1, SC5D, APTX, PCSK5, ADM, CLK1, CCDC134, GEM, PWWP2B, HSPA1L, RP11-864I4.1, ACTRT3, SLC7A5, DNAJB6, SERPINB9, PLK2, IER5, RASEF, LRIG1, EGR4, HSD17B7, FAM222A,
H2AX, HCG4P5, ERF, GADD45B, NKRF, FAM117B, CD248, PGGHG, NRARP, CBX3P2, GOLGA2P7, DEPDC7, RBM11, PCBP1, BAG3, SCML1, RBKS, TATDN2P2, ARIH1, AP4B1, RRM1, LYPD3, USPL1, TCP1, MAPK8,
RALGAPA1, HSPD1, HSPA1B, JOSD1, HSPA1A, PTGER4, GADD45A, SERTAD1, KLHL25, CTD-3222D19.2, PTOV1, PRKD2, HSP90AB1, CWF19L2, ADGRF3, VGLL3, INSIG1, IER2, TENT5A, RGMB, POU3F1, NAA16, TIPARP, ABTB3, BCAS2,
BANP, RP11-468E2.6, INTS6, ZSCAN31, ACTN2, MSL2, SPTBN5, LUC7L2, EPAS1, RNF138, DNAJB1, RP5-850E9.3, FSBP, TSACC, FAM153B, CDK16, SLC16A13, IGKV3-11, IER5L, DNAJA1, SPIRE2, BAMBI, KDM6A, HSPB1, AVPI1

Down-regulated or lower (250):
ACOT8, AGTRAP, ALOX5, AP1S1, AP1S2, AP2S1, APOBEC3C, APOL1, ARHGAP30, ARL2, ARPC1B, ARPC5, ASGR1, ATP5MC3, ATP6V0B, ATP6V0D1, ATP6V0E1, BCKDK, BCL2L1, BID, BLOC1S1, BLVRA, BLVRB, BRK1, BST1,
C11orf98, C1orf162, C1QA, C2orf68, CARD9, CBX1, CCDC167, CCNY, CD14, CD1D, CD302, CD36, CD63, CDK5, CEP15, CFP, CHCHD1, CHMP2A, CIAO2A, CISD1, CISD3, CKLF, CLEC12A, CLEC7A, CLIC1,
COA3, COMT, COPRS, COX5A, CPPED1, CPVL, CREB3, CTC-487M23.8, CTSB, CTSH, CTSZ, CX3CR1, CXCR2, DCPS, DCTPP1, DENND10, DERA, DNASE2, DNLZ, DPYSL2, DTYMK, DUSP6, ECE2, EIF6, EMC6,
ERLEC1, EVA1B, FBXO9, FCGR1A, FCGRT, FCN1, FKBP2, FKBP3, FPR1, FUOM, FUT7, GABARAP, GABARAPL2, GADD45GIP1, GASK1B, GCA, GCHFR, GEMIN7, GLB1, GLIPR2, GLRX, GLTP, GNAI2, GNG10, GPBAR1,
GPR34, GRN, GSTP1, GTF3C6, H3-3A, HDAC1, HDDC3, HLA-B, HLA-F, HNMT, HP, HTATIP2, IARS2, IFI30, IFNGR2, IGHV3-13, IL10RB, IMPA2, ISOC2, JPT1, KCTD12, KDM1B, KRT10, LAMTOR1, LAMTOR2,
LGALS3, LILRA2, LILRA6, LILRB3, LMO2, LPAR1, LRR1, LRRC25, LSM1, LSM10, LTBR, LY6G5C, MALSU1, MAP7D3, MAPKAP1, MARK2, MBD2, ME2, MEA1, MEGF9, MESD, MGST3, MIEN1, MKKS, MNDA,
MRPL14, MRPL17, MRPL20, MRPL24, MRPL34, MRPL36, MRPL51, MRPS11, MRPS12, MSRB1, MSRB2, MTCH2, MTMR11, MYCBP, NAIP, NCF2, NDUFA8, NDUFAB1, NDUFC1, NDUFC2, NDUFC2-KCTD14, NRG1, NTHL1, NUDT16, NUDT5,
OGFRL1, ORAI3, ORMDL2, PARP1, PIGBOS1, PLAAT3, PLBD1, POLR2B, POP4, PPP1CA, PRADC1, PRDX4, PRELID1, PSENEN, PSMB10, PSMB2, PSMB3, PYCARD, RAB3D, RER1, RGS19, RILP, RNF130, RP11-497H16.7, RP11-644F5.10,
RPS27L, RRAS, S100A11, S100A4, SELENOH, SERPINB1, SET, SFT2D1, SIGLEC9, SLC31A2, SLC39A7, SLC7A7, SMCO4, SNAPIN, SPCS3, SRP19, SRSF5, STT3A, SULT1A3, SYK, TAF10, TALDO1, TIMM8B, TIPE2, TLR1,
TM9SF2, TMEM160, TMEM179B, TMEM208, TMEM223, TMEM35B, TMT1A, TNFSF13, TNFSF13B, TOR1A, TRAPPC1, TRAPPC5, TSPO, TXNDC17, TXNL4A, TYMP, UQCC3, UTS2, VPS25, VTI1B, WBP1L, YPEL3, ZNF106, ZNF180, ZNRD2
